Gene set: CPC013 MCF7 24H-BRD-K93215584-10.0
Species: Homo sapiens
Database: Enrichr library LINCS L1000 Chem Pert
Set type: genes differentially expressed after treatment with a drug or compound
Resource: https://clue.io/

Up-regulated or higher (72):
- ABCA5 (ATP binding cassette subfamily A member 5)
- ABCA6 (ATP binding cassette subfamily A member 6)
- ABL1 (ABL proto-oncogene 1, non-receptor tyrosine kinase)
- ACTL7A (actin like 7A)
- ADH5 (alcohol dehydrogenase 5 (class III), chi polypeptide)
- AKR1C2 (aldo-keto reductase family 1 member C2)
- AKT3 (AKT serine/threonine kinase 3)
- ALG8 (ALG8 alpha-1,3-glucosyltransferase)
- AMACR (alpha-methylacyl-CoA racemase)
- AOX1 (aldehyde oxidase 1)
- APOE (apolipoprotein E)
- ASCL1 (achaete-scute family bHLH transcription factor 1)
- ASRGL1 (asparaginase and isoaspartyl peptidase 1)
- BATF (basic leucine zipper ATF-like transcription factor)
- BHLHE40 (basic helix-loop-helix family member e40)
- CACNA1D (calcium voltage-gated channel subunit alpha1 D)
- CACYBP (calcyclin binding protein)
- CBFA2T2 (CBFA2/RUNX1 partner transcriptional co-repressor 2)
- CD44 (CD44 molecule (IN blood group))
- CDC14B (cell division cycle 14B)
- CDC20 (cell division cycle 20)
- CDK2 (cyclin dependent kinase 2)
- CFAP45 (cilia and flagella associated protein 45)
- CHRDL1 (chordin like 1)
- COL10A1 (collagen type X alpha 1 chain)
- DECR2 (2,4-dienoyl-CoA reductase 2)
- DIPK2B (divergent protein kinase domain 2B)
- DLGAP4 (DLG associated protein 4)
- DNAJC9 (DnaJ heat shock protein family (Hsp40) member C9)
- DNMT3L (DNA methyltransferase 3 like)
- DSG2 (desmoglein 2)
- ELP4 (elongator acetyltransferase complex subunit 4)
- EP400 (E1A binding protein p400)
- EPN2 (epsin 2)
- EPS8 (EGFR pathway substrate 8, signaling adaptor)
- FBXO11 (F-box protein 11)
- FIS1 (fission, mitochondrial 1)
- FRS2 (fibroblast growth factor receptor substrate 2)
- GHR (growth hormone receptor)
- GUF1 (GTP binding elongation factor GUF1)
- GYS1 (glycogen synthase 1)
- IFT122 (intraflagellar transport 122)
- ITGB2 (integrin subunit beta 2)
- ITPR1 (inositol 1,4,5-trisphosphate receptor type 1)
- KRT31 (keratin 31)
- MRM2 (mitochondrial rRNA methyltransferase 2)
- MSH6 (mutS homolog 6)
- NAXD (NAD(P)HX dehydratase)
- NOTCH1 (notch receptor 1)
- NPAS1 (neuronal PAS domain protein 1)
- NPR1 (natriuretic peptide receptor 1)
- NPR2 (natriuretic peptide receptor 2)
- NPRL3 (NPR3 like, GATOR1 complex subunit)
- PMM2 (phosphomannomutase 2)
- PNP (purine nucleoside phosphorylase)
- PPP2R5D (protein phosphatase 2 regulatory subunit B'delta)
- PROS1 (protein S)
- PSORS1C2 (psoriasis susceptibility 1 candidate 2)
- PTK2B (protein tyrosine kinase 2 beta)
- SMC1A (structural maintenance of chromosomes 1A)
- SNCA (synuclein alpha)
- SORBS3 (sorbin and SH3 domain containing 3)
- SOS2 (SOS Ras/Rho guanine nucleotide exchange factor 2)
- SPP1 (secreted phosphoprotein 1)
- STK10 (serine/threonine kinase 10)
- TCERG1 (transcription elongation regulator 1)
- TLE6 (TLE family member 6, subcortical maternal complex member)
- UBQLN2 (ubiquilin 2)
- USP14 (ubiquitin specific peptidase 14)
- ZWILCH (zwilch kinetochore protein)
- ZWINT (ZW10 interacting kinetochore protein)
- ZXDB (zinc finger X-linked duplicated B)

Down-regulated or lower (30):
- ADAM5 (ADAM metallopeptidase domain 5 (pseudogene))
- DUSP3 (dual specificity phosphatase 3)
- TIMM17B (translocase of inner mitochondrial membrane 17B)
- FAM215A (family with sequence similarity 215 member A)
- LSR (lipolysis stimulated lipoprotein receptor)
- GFI1B (growth factor independent 1B transcriptional repressor)
- MYL9 (myosin light chain 9)
- OXCT1 (3-oxoacid CoA-transferase 1)
- CXCR3 (C-X-C motif chemokine receptor 3)
- CES3 (carboxylesterase 3)
- BOP1 (BOP1 ribosomal biogenesis factor)
- STAT5B (signal transducer and activator of transcription 5B)
- DUSP4 (dual specificity phosphatase 4)
- ACTB (actin beta)
- FNBP1 (formin binding protein 1)
- PHC1 (polyhomeotic homolog 1)
- ANO10 (anoctamin 10)
- ST7 (suppression of tumorigenicity 7)
- DYNLL1 (dynein light chain LC8-type 1)
- ANXA7 (annexin A7)
- NR4A2 (nuclear receptor subfamily 4 group A member 2)
- PTMA (prothymosin alpha)
- FGF18 (fibroblast growth factor 18)
- CYP2C9 (cytochrome P450 family 2 subfamily C member 9)
- TFDP1 (transcription factor Dp-1)
- PDE4DIP (phosphodiesterase 4D interacting protein)
- BABAM2 (BRISC and BRCA1 A complex member 2)
- PAK4 (p21 (RAC1) activated kinase 4)
- RALA (RAS like proto-oncogene A)
- C2CD2 (C2 calcium dependent domain containing 2)
